# LGMN

Organism: Homo sapiens
Source: CM4AI KOLF21J CRISPRi Gene Perturbation Atlas, Harmonizome

Up-regulated genes (205):
RASL12 METTL25B FGR NDUFA12 P2RX2 ZNF423 LOC124909439 FIMP1 DRD2 IGIP ZNF608 TNF GATM LMX1A SPAAR TAS1R1 TFEC SLC36A3 SLC9A5 JAML LRG1 ADGRG1 SLC26A1 MAG NKX2-5
ST6GALNAC1 PSMG1 PIGU ATRAID INHBB EFCAB3 CALR3 UNC13C COXFA4L2 SNAPC3 ESR1 ATXN3 OR9H1 PCCB ZC3H11B NPHP4 CXorf58 FDXACB1 FAM180A PGA5 PPP6R3 MMP12 OSR1 IL25 ANKRD30B
DBX2 TAS2R10 HM13 ACSM4 SPMIP10 KMT5A CA9 PLAAT4 PDCD7 HMX3 RESP18 CATIP TRMT6 DLL4 ZNF43 SLC39A12 NUP88 DERPC ZAP70 ITGB7 OR4D9 IL10RA VPREB3 TNFSF10 SLC22A2
LRRC74B TARP PLCD3 YBEY NHERF4 SP5 TTC5 ADAMTSL2 ANKRD2 WEE2 CX3CR1 HGD ATG16L2 OR52E5 NOX3 CIB4 ADGRG7 AP3B2 NEUROG3 CLCN4 ZNF705D FCRLA SCN3A EPX SLC6A4
NLRP8 SPINT4 OCM2 DNAAF1 MT2A HBA2 ZFHX4 HORMAD1 CANT1 GIMAP4 LAPTM4A SRMS SYF2 GDF7 FOXP3 DNMT3L FOXE3 RPEL1 PGM5 PRSS57 PIGS SLC18A1 TMEM52B KATNBL1 OR52N5
C6orf62 HHLA2 AGTR1 MILR1 TAFA3 SYDE2 PMCH MOBP RXFP3 KLRF2 RDH8 SSTR4 NIM1K HMGXB3 LSM10 CHRND PABIR3 NDUFC1 IFT38 CEACAM21 TTLL9 SLC13A2 LIM2 ADTRP GPRC6A
FOXG1 OR6B1 IGFL2 OASL LPIN2 ADRB1 SART3 ANKRD30A KIT RGS8 GABRA6 TAF9B TCF23 KCNV1 CYP2U1 LRRC59 USP54 LPO CAPSL ELAVL4 ZMYND10 TBPL2 PGAM4 GSTT4 NUTM2A
FAM228A PSMB9 ELFN2 DNAJB13 CLDN9 CPSF4L GPR101 JAG2 H2BK1 GJB4 ZNF556 C7orf57 CFAP74 KCNQ4 TMEM89 KCNT1 DEFB108B ODF1 ZSWIM2 GH1 ADGRE3 POU1F1 DNAJC22 VWA3B RHAG
MYO15A H2BC8 TBC1D10C TRAPPC3L SRD5A2
